BRD-K21165668_-666_MCF7_6.0_h_10.0_um
Homo sapiens, Harmonizome dataset LINCS L1000 CMAP Signatures of Differentially Expressed Genes for Small Molecules

Set type: small molecule perturbation
Association: gene-small molecule associations by differential expression of gene following small molecule perturbation
Measurement: gene expression by L1000 assay

Increased expression (17):
SCD 1060P11.3 FADS1 ALDH1A1 HMGCS1 MMP9 INSIG1 MSMO1 SLC2A3 IFI30 CYP51A1 HLA-DQA1 CST3 LDLR DDIT4 LGALS2 SPINT2

Decreased expression (9):
CHL1 DEFB1 DNASE1L3 HBB MMP10 NR2F1 PAEP PLAC8 S100A2
